Gene set: permethrin rattus norvegicus gpl1355 gds2998 chdir
Species: Rattus norvegicus
Database: Enrichr library Drug Perturbations from GEO 2014
Study: GDS2998
Set type: genes differentially expressed after treatment with a drug or compound
Resource: http://www.ncbi.nlm.nih.gov/geo/

Up-regulated or higher (186):
BF284510 Hsd17b4 AI045117 Akap5 AI639181 Gap43 Pak1ip1 Frg1 AI060117 BE109141 Sfpq Ubash3b Cd24 AA956085 Per2 Pfdn4 Fmnl1 Dguok BE113113 AI031032 Pyroxd2 Pex11b Prl4a1 AI145951 BF414312
Brd10 AI145359 Egr2 AI146237 Tmem215 AA964506 BG378641 BE108047 Enc1 BF413366 Ebpl Slirp BF404613 Kcnv1 BF403932 BF412036 Wwc1 C8h11orf87 AI511134 Bag2 AW252020 Tmem100 BF401415 AA996843 Hook3
AI179188 Siglecf Zfp347 Tle1 AA942745 Bdnf Zfp61 AT005664 Yaf2 Irs2 Podxl Lims2 Egr4 Gna14 St7l BG671844 Jund AI716103 Camk1g Commd6 Nts Gne BF288361 Atxn1 AW142419
BF548234 AI556642 AW435415 AI454134 BE104792 BE108017 Dnajb14 AI409218 BM388725 AA996491 Myom2 Ngdn Kctd4 Tmem119 Uba5 LOC686944 AA858485 Zfp637 BI288011 Uap1 BF411568 Syne1 Mas1 Sgcb Slc17a6
Etv5 BF409913 BE116043 Egr1 RT1-T24-4 Nol4 Pxmp4 Fpgs AW532939 Vgf Chst8 BI301062 1394643_AT Sorl1 Fos BF416232 BM390792 Nr4a3 Prrc1 Acyp2 Hspa2 BF391972 Crh BF401640 Dnajb6
AI599365 AI407050 Retsat Vip Adpgk Mex3b Pcsk1 AW528448 Rpl22l1 BF401586 Vwa1 Smpdl3b Hspa5 AA964492 Slc1a3 Tatdn3 AI043753 AI103155 Srarp Nherf2 BE102806 BF409092 Bmp3 AW919386 RT1-N2
BM384605 Crem AI639451 Fcho2 AW522260 Zfyve9 BI285065 Rassf5 Neurod6 Osbpl3 Angptl4 Rpa3 AI138004 BF390648 Copg2 Cdyl2 Cxcl12 BI296260 Myl12a Panx1 BM385955 Lsm5 AW534457 Xdh 1383486_AT
BF522317 Nectin3 Tdg Hcrtr2 Homer1 AI137973 AW253907 Galnt18 Bhlhe40 AI072423 Hspb1

Down-regulated or lower (111):
- 1371776_AT
- 1379058_AT
- 1386581_AT
- 1391256_AT
- 1392598_AT
- AA799841
- AA801218
- AA957582
- AA997234
- AA998007
- Abcb1a (ATP binding cassette subfamily B member 1A)
- Acer2 (alkaline ceramidase 2)
- AI101372
- AI102173
- AI102821
- AI103040
- AI103408
- AI111694
- AI170394
- AI170706
- AI234810
- AI409919
- AI502367
- AI548379
- AI603505
- Arhgap9 (Rho GTPase activating protein 9)
- AW434725
- AW522786
- AW529483
- AW529753
- BE097765
- BE102060
- BE102226
- BE116572
- BE118404
- BE119116
- BF282811
- BF283420
- BF286936
- BF394383
- BF400616
- BF402045
- BF404815
- BF408715
- BF549454
- BF551036
- BF553172
- BF553488
- BF555171
- BG669749
- BI279384
- BI288538
- BI288767
- BI290737
- BI303932
- BM387260
- Cacng8 (calcium voltage-gated channel auxiliary subunit gamma 8)
- Ccdc125 (coiled-coil domain containing 125)
- Chtf8 (chromosome transmission fidelity factor 8)
- Coa5 (cytochrome C oxidase assembly factor 5)
- Cplx3 (complexin 3)
- Cyth1 (cytohesin 1)
- Eml1 (EMAP like 1)
- Enpp2 (ectonucleotide pyrophosphatase/phosphodiesterase 2)
- Ermn (ermin)
- F5 (coagulation factor V)
- Fjx1 (four-jointed box kinase 1)
- Fnbp1 (formin binding protein 1)
- Ftcd (formimidoyltransferase cyclodeaminase)
- Gabbr1 (gamma-aminobutyric acid type B receptor subunit 1)
- Grm2 (glutamate metabotropic receptor 2)
- Ints7 (integrator complex subunit 7)
- Kcnj10 (potassium inwardly-rectifying channel, subfamily J, member 10)
- Kcnj4 (potassium inwardly-rectifying channel, subfamily J, member 4)
- Kcnma1 (potassium calcium-activated channel subfamily M alpha 1)
- Zfp658 (zinc finger protein 658)
- Spin2b (spindlin family member 2B)
- Nom1 (nucleolar protein with MIF4G domain 1)
- Lrrc37a (leucine rich repeat containing 37A)
- Map1b (microtubule-associated protein 1B)
- Mapk8ip3 (mitogen-activated protein kinase 8 interacting protein 3)
- Mfrp (membrane frizzled-related protein)
- Nit2 (nitrilase family, member 2)
- Nr1d1 (nuclear receptor subfamily 1, group D, member 1)
- Nt5dc1 (5'-nucleotidase domain containing 1)
- Ogn (osteoglycin)
- Peli2 (pellino E3 ubiquitin protein ligase family member 2)
- Plekhh1 (pleckstrin homology, MyTH4 and FERM domain containing H1)
- Pnpla1 (patatin like domain 1, omega-hydroxyceramide transacylase)
- Pou2f1 (POU class 2 homeobox 1)
- Prim1 (DNA primase subunit 1)
- Prom1 (prominin 1)
- Prr5l (proline rich 5 like)
- Rab23 (RAB23, member RAS oncogene family)
- Raph1 (Ras association (RalGDS/AF-6) and pleckstrin homology domains 1)
- Rasgef1c (RasGEF domain family, member 1C)
- Rasgrp3 (RAS guanyl releasing protein 3)
- Jhy (junctional cadherin complex regulator)
- Tmem263 (transmembrane protein 263)
- Rnf6 (ring finger protein 6)
- RT1-CE16 (RT1 class I, locus CE16)
- Shc4 (SHC adaptor protein 4)
- Slc7a1 (solute carrier family 7 member 1)
- Slc8a2 (solute carrier family 8 member A2)
- Snx19 (sorting nexin 19)
- Sostdc1 (sclerostin domain containing 1)
- Tfrc (transferrin receptor)
- Thrsp (thyroid hormone responsive)
- Tnrc6a (trinucleotide repeat containing adaptor 6A)
- Ttyh3 (tweety family member 3)
- Vof16 (ischemia related factor vof-16)
